# Pigment Arpe19 Serum Deprivation GSE129964 1

Organism: Homo sapiens
Source: Enrichr library RNAseq Automatic GEO Signatures Human
Set type: genes differentially expressed between conditions of a GEO RNA-seq study

Up-regulated or higher (250):
ABCF2, AC010240.2, AC068134.10, AC244489.1, ACTR10, ACTRT3, AIFM1, ALG1, AP5M1, ARHGEF19, ARHGEF33, ASNS, ATP6V1G1, ATPSCKMT, BCL11B, BECN1, BRMS1L, C1orf216, C22orf46P, C2orf42, C6orf47, CARD9, CARS1, CBX8, CCDC157,
CCDC192, CCNJL, CEACAM19, CEBPA, CENPBD1P, CENPS, CFAP157, CFAP184, CFP, CHAC1, CHRNA10, CIAPIN1, CLEC18C, COG2, CSGALNACT1, CSRNP1, CTD-2192J16.20, CYB561A3, CYB5R1, CYP51A1, DGCR8, DHRS7B, DHX9, DNAAF2, DNAJA1,
DNAJC30, DOLK, DPH3, DYNLL2, ECHDC1, EID2, ELAC1, ELAPOR1, EMILIN1, EPHX4, EXOSC6, FAABTP, FAHD1, FAM120C, FAXC, FCF1P2, FIZ1, FKRP, FOXD4, FOXD4L1, FRAT1, GARS1, GNG10, GPT2, GSPT2,
HCCS, HCN3, HEXIM1, HNMT, HNRNPCP1, HSPE1-MOB4, HSPH1, ICMT, IDH1, IFNE, IKBKE, IPO5P1, JDP2, KAT14, KCNH1, KCNK15, KDM8, KIAA1755, KLHDC7A, KRCC1, KRTAP5-2, LBHD1, LEO1, LINC00680, LOC102724560,
LRFN3, LYRM2, M6PR, MACO1, MAEA, MARS1, MCOLN1, MED31, MICU2, MIMS2, MKKS, MON1A, MPP4, MPV17L2, MRFAP1L1, MT-ATP6, MT-CO2, MT-CO3, MT-CYB, MT-ND1, MT-ND2, MT-ND3, MTATP6P1, MTND1P23, MTRF1L,
MUC6, MUL1, MYADML2, NCOA5, NFKBIB, NHLH1, NPPA, NRL, NSL1, NUDT9, NXF1, OPA3, OR7A5, OR7E126P, OR7E128P, OSTM1, PABIR1, PANK2, PDCL3, PHF23, PHLDA2, PLG, PLPP6, PLRG1, POLR3H,
POMT2, POP1, PPHLN1, PPP1R10, PPP4R1, PRDM11, PRNP, PSAT1, PSEN2, PSMC4, PTCHD3P1, PXDNL, RASL10A, RBM45, RDH11, REP15, RIGI, RIOX1, RP1-95L4.4, RP11-111K18.1, RP11-204M4.2, RP11-435F17.3, RP11-51F16.9, RP4-803A2.2, RPS6KL1,
RSU1, SAP30L, SAYSD1, SBDS, SEPHS2, SETD4, SLC10A5, SLC12A9, SLC18A2, SLC23A3, SLC25A12, SLC27A4, SLC2A6, SLC38A12, SLC43A3, SLC4A11, SLC4A2, SLC6A9, SMIM10L1, SMIM12, SNHG33, SPHK2, SPOCK2, SPPL2A, SREBF1,
SRF, SRRT, SRSF8, TAF6L, TARS1, TBCC, TEX261, TIGAR, TIMM10B, TLR1, TLR6, TMEM127, TMEM217, TMEM237, TMEM250, TMEM98, TOR1A, TP53, TP53RK, TRAPPC14, TRMT10C, TRMT61B, TSNAXIP1, TSPAN17, TTC1,
UCP3, USB1, UTP3, VMA12, WARS1, WDR45, WDR77, WDR97, YARS1, YTHDF2, ZBTB49, ZFP3, ZFP41, ZFTA, ZMPSTE24, ZNF112, ZNF35, ZNF394, ZNF48, ZNF547, ZNF641, ZNF786, ZNF79, ZNHIT2, ZSWIM3

Down-regulated or lower (250):
TBX20, PTPN1, ARRDC4, RBMS3, TRAF3IP2, BCL6, MAP7D3, CTSV, GAPT, NBPF2P, DNAJC19P5, SPATS2, RGPD5, SLC26A5, TTBK1, RUNX2, MSS51, TBC1D26, MNMIP1, FAT3, GREB1L, PAMR1, ZNF808, YPEL1, UBE2R2,
GUCY2EP, LXN, RNF114, KRT32, SCAI, TNIK, SSTR1, FAT4, RDH10, MID2, ZC3H6, LLFOS-48D6.2, SULT1C2, ARRDC3, CEACAM1, RNF112, RP11-1348G14.6, KCNJ14, GNRH1, KNOP1, NLN, PCID2, NIPAL3, ZNF185, NID1,
GLIS1, LAMC1, FGD6, PKHD1, ITGA2B, RP11-188C12.2, SSPN, YOD1, AMPD3, ISM2, P4HA3, CFAP20DC, ABI2, CRY2, PTPRJ, CAMK2A, DRD4, ZNF441, EMP1, MLPH, ADM, RBM43, TSPAN13, GOLGA6A, KRT38,
ARHGAP20, GREB1, SGK2, LSM11, IL33, WDR27, NOAZFP, CCBE1, CNGB3, GPR156, ADAM19, ASIC4, DENND3, PLAT, SYCP2L, TRIB1, ANKRD13A, SRRM1, NLRP3P1, TMEM254, ANKRD20A8P, SLC16A14, MAPK8IP3, ITGBL1, MYO10,
THBS4, CAMK2D, HCG27, SMAD9, PER3, RP11-694I15.7, CYP24A1, DNAH10OS, PIM1, GSDME, SLC4A7, SYTL3, MYO1E, SCTR, WDR86, LRRC70, MEI4, FPGT-TNNI3K, PAPSS2, GJC1, NID2, KRT8P46, BCAS1, NR1D1, SIM1,
RBM33, GRIK4, FAM90A11, PLPP5, FNDC5, PER1, APOBEC3H, DMRT1, CDH18, KRT13, ADIRF, CT62, C1orf21, ELL2, TENT5A, IMPA2, CCDC110, USP49, KIAA0319, SEC14L2, AC026954.6, ARHGAP19, PRR29, DNMT3B, BNIPL,
LOXL2, CACNA2D2, DMRTA1, MTSS1, SRCIN1, ANKRD44, SESTD1, EEPD1, TIGD7, MYO15B, JARID2, SNED1, ZNF841, OGA, WDFY1, OTUD3, RPEP6, AGAP9, HPS3, TINCR, KCNMA1, NCF1, KRT35, ZNF83, CIITA,
SERPINB9, ZBTB12BP, FUT2BP, IRAG1, GPRC5D, RP11-474D14.2, GBP2, CREG2, WASF2, CPM, CD68, SMIM43, DAPK2, C6orf141, MAPT, DNAH10, DRC5, CEP152, ZNF736P9Y, FAM153CP, ATP2C2, PPARD, GADL1, PLIN2, MBOAT2,
DAPK1, PBX3, SMAD3, LRRC36, SBSN, RP11-504P24.3, DAW1, MT1L, LAMA4, GCKR, CRACR2A, F3, GPCPD1, METTL22, THSD4, C9orf72, MMRN2, RP11-1023L17.1, RP11-9J18.1, TEX56P, TMLHE, ATP6AP1L, PFN2, ERO1A, THEM5,
CXorf38, AQP11, DNAJB13, ZNF875, RP11-494K3.2, ALPK1, SRGAP3, PDK4, ANKRD20A4P, TMEM164, TCTN2, CASP3, CYP2W1, SCN4B, FIBCD1, KRT36, FBLN7, CPNE5, CLEC2D, PTEN, ZNF490, SULT2B1, CD47, C12orf76, RORA

Study: GSE129964
